# RAP1GAP2

Organism: Homo sapiens
Source: Harmonizome dataset CM4AI KOLF21J CRISPRi Gene Perturbation Atlas
Set type: gene perturbation
Association: gene-gene perturbation associations by differential expression of gene A following perturbation of gene B
Measurement: gene expression by RNA-seq

RAP1 GTPase activating protein 2. This gene encodes a GTPase-activating protein that activates the small guanine-nucleotide-binding protein Rap1 in platelets. The protein interacts with synaptotagmin-like protein 1 and Rab27 and regulates secretion of dense granules from platelets at sites of endothelial damage. Multiple transcript variants encoding different isoforms have been found for this gene. [provided by RefSeq, Sep 2009] (NCBI Entrez Gene Database, 23108)

Increased expression (241):
GJA3, SH2D6, GJA10, PAX6, LYVE1, C6orf58, OLIG1, RPP38, OPRL1, PLXNB3, ADAD2, TRIM74, ADTRP, C8orf48, FOLR1, TXLNB, LRRD1, DNAJC5G, SLC6A3, COLEC10, OR52H1, RXFP2, CABP4, CRB1, MGAM2,
TRPV5, GUCY2D, TBATA, PDC, MPO, LGALS4, ATG4A, CHRNA10, HES2, PMCH, PRSS21, NRSN1, WFDC11, SETSIP, TMEM121, PTGER1, GNAT3, RPL3L, OR1L6, ACTL7A, ZNF324B, KCNE2, CRH, CRX, CPB1,
SHE, OR6B1, LOC124901449, CPLANE2, GGTA1, ARSL, H3-5, IRAG2, MT3, GBP3, GPX5, CD300LF, RHCG, C1QTNF9B, DIPK1C, GARIN1A, OR1R1, SPMIP9, LRRC8C-DT, PRRT1B, CIMAP1D, CIMAP1B, SERTM2, EZHIP, MUCL3,
GARIN4, CFAP206, IFIT1B, FOXC1, LGALS7B, CLDN2, DEFB1, CCDC13, GGT5, PCDHA7, LIPF, ERAS, SPDYE6, TBX20, SLC22A16, NXPE2, THPO, GATA3, SDR16C5, ASIC3, RGS22, TACR2, S100G, C1QL2, ZNF575,
CBLN3, CLIP4, HPR, TAS2R5, DCST1, A3GALT2, GABRB1, ZNF541, CST7, HHATL, OR9A4, RGS8, IL21R, SLC7A9, SUPT20HL1, KCNA6, RBBP8NL, ITGBL1, SLC25A34, SPZ1, CCDC152, FNDC1, IGFBP7, SHOX2, GCOM1,
TBC1D10C, SLC32A1, WFDC9, KISS1, CLEC9A, SLC22A24, NT5DC4, COL6A5, EGR4, AMN, KCNV1, HELT, VWA7, CCDC179, SPINK9, AKNAD1, SLC11A1, CD53, NPHS2, CDH19, HUS1B, CCDC27, SLC17A8, MBOAT4, GPR17,
LPA, DNAH8, TMEM213, ATOH7, DMRTC2, MSLN, C10orf90, PSMA8, MZB1, HTR4, DUOXA1, ISX, MOS, SPDYE2B, ANXA8, RHAG, BTG4, CDCP2, PMP2, HTR2A, KRT17, VPREB3, NLRP6, GNG8, DEFB135,
LMAN1L, ART4, GAS2L2, SMPD1, CRTAM, OR51I2, POU3F2, PHOX2A, PTGES, NXNL2, NIBAN3, CCDC74B, LRRC37A, OSGIN1, SLC1A3, OGN, HDHD5, WDR86, IGSF1, ATP10B, FOXRED1, SLC7A2, CHST15, DCUN1D1, ABLIM3,
MYO16, CPLX1, LRRC25, KASH5, KRTCAP2, IL3RA, SDK2, GINS1, SYS1, ARID1B, NCCRP1, DCBLD2, CAPRIN1, PHF23, ZNF544, XIAP, ICOSLG, OPRK1, WNT4, PAOX, EXOC4, ADARB2, TUG1, MMAB, SEPTIN11,
NR1I3, RBM6, TMEM144, CRELD2, NTM, MED12L, DRG2, AK4, HIF1A, AFF3, KCND2, FRS3, PIGH, MAPK14, CXCL12, MTSS1

Decreased expression (108):
- UCP3 (uncoupling protein 3)
- BCDIN3D (BCDIN3 domain containing RNA methyltransferase)
- DDX4 (DEAD-box helicase 4)
- PHOSPHO1 (phosphoethanolamine/phosphocholine phosphatase 1)
- PNPLA1 (patatin like domain 1, omega-hydroxyceramide transacylase)
- TUBA4B (tubulin alpha 4b)
- CDHR2 (cadherin related family member 2)
- ABO (ABO, alpha 1-3-N-acetylgalactosaminyltransferase and alpha 1-3-galactosyltransferase)
- JSRP1 (junctional sarcoplasmic reticulum protein 1)
- LY6G5C (lymphocyte antigen 6 family member G5C)
- SDSL (serine dehydratase like)
- SLC44A4 (solute carrier family 44 member 4)
- PDZD9 (PDZ domain containing 9)
- SPAM1 (sperm adhesion molecule 1)
- CD48 (CD48 molecule)
- RAMP3 (receptor activity modifying protein 3)
- C3orf80 (chromosome 3 open reading frame 80)
- ADAMTS18 (ADAM metallopeptidase with thrombospondin type 1 motif 18)
- CD38 (CD38 molecule)
- ADGRG1 (adhesion G protein-coupled receptor G1)
- CAGE1 (cancer antigen 1)
- SCNN1D (sodium channel epithelial 1 subunit delta)
- ABI3 (ABI family member 3)
- DNAAF8 (dynein axonemal assembly factor 8)
- STRC (stereocilin)
- SLC38A8 (solute carrier family 38 member 8)
- TSPAN1 (tetraspanin 1)
- TMOD1 (tropomodulin 1)
- UPK1B (uroplakin 1B)
- INSYN1 (inhibitory synaptic factor 1)
- CCDC194 (coiled-coil domain containing 194)
- C2CD4D (C2 calcium dependent domain containing 4D)
- ZNF750 (zinc finger protein 750)
- PATL2 (PAT1 homolog 2)
- SLC10A1 (solute carrier family 10 member 1)
- DDX41 (DEAD-box helicase 41)
- ARHGEF5 (Rho guanine nucleotide exchange factor 5)
- DHX37 (DEAH-box helicase 37)
- TPT1 (tumor protein, translationally-controlled 1)
- RAB40C (RAB40C, member RAS oncogene family)
- SPDYE16 (speedy/RINGO cell cycle regulator family member E16)
- TBC1D9 (TBC1 domain family member 9)
- MCM6 (minichromosome maintenance complex component 6)
- LMO3 (LIM domain only 3)
- PRXL2B (peroxiredoxin like 2B)
- ILK (integrin linked kinase)
- TMEM63C (transmembrane protein 63C)
- ARHGAP30 (Rho GTPase activating protein 30)
- IAPP (islet amyloid polypeptide)
- RSPH6A (radial spoke head 6 homolog A)
- RASSF9 (Ras association domain family member 9)
- TOP1MT (DNA topoisomerase I mitochondrial)
- SNURF (SNRPN upstream open reading frame)
- SNAPC5 (small nuclear RNA activating complex polypeptide 5)
- CETN2 (centrin 2)
- TMEM106B (transmembrane protein 106B)
- GIPC2 (GIPC PDZ domain containing family member 2)
- GDI1 (GDP dissociation inhibitor 1)
- ORC3 (origin recognition complex subunit 3)
- UFL1 (UFM1 specific ligase 1)
- CHST3 (carbohydrate sulfotransferase 3)
- VPS13B (vacuolar protein sorting 13 homolog B)
- MICA (MHC class I polypeptide-related sequence A)
- LTC4S (leukotriene C4 synthase)
- CCR10 (C-C motif chemokine receptor 10)
- RPS8 (ribosomal protein S8)
- BANF1 (barrier to autointegration nuclear assembly factor 1)
- MFN1 (mitofusin 1)
- CCDC183 (coiled-coil domain containing 183)
- GSDMD (gasdermin D)
- ZSCAN5A (zinc finger and SCAN domain containing 5A)
- FLT3LG (fms related receptor tyrosine kinase 3 ligand)
- RBM20 (RNA binding motif protein 20)
- ST8SIA3 (ST8 alpha-N-acetyl-neuraminide alpha-2,8-sialyltransferase 3)
- CCT5 (chaperonin containing TCP1 subunit 5)
- DISP2 (dispatched RND transporter family member 2)
- GRK7 (G protein-coupled receptor kinase 7)
- NOXO1 (NADPH oxidase organizer 1)
- SDR42E2 (short chain dehydrogenase/reductase family 42E, member 2)
- NACA (nascent polypeptide associated complex subunit alpha)
- RUMY1 (regulator of UNG2 and MKLN1 interacting yippee protein 1)
- CKAP2L (cytoskeleton associated protein 2L)
- ACTN2 (actinin alpha 2)
- HAUS8 (HAUS augmin like complex subunit 8)
- KCNH1 (potassium voltage-gated channel subfamily H member 1)
- CPN1 (carboxypeptidase N subunit 1)
- GDPD2 (glycerophosphodiester phosphodiesterase domain containing 2)
- CADM1 (cell adhesion molecule 1)
- KIF9 (kinesin family member 9)
- TRMT10C (tRNA methyltransferase 10C, mitochondrial RNase P subunit)
- ECH1 (enoyl-CoA hydratase 1)
- FANCD2 (FA complementation group D2)
- RPS7 (ribosomal protein S7)
- IL6ST (interleukin 6 cytokine family signal transducer)
- ZNF710 (zinc finger protein 710)
- LGALS1 (galectin 1)
- VAV3 (vav guanine nucleotide exchange factor 3)
- NOP56 (NOP56 ribonucleoprotein)
- ANKRD12 (ankyrin repeat domain 12)
- SLC35C1 (solute carrier family 35 member C1)
- PADI2 (peptidyl arginine deiminase 2)
- TTBK2 (tau tubulin kinase 2)
- CHURC1 (churchill domain containing 1)
- LRRC8B (leucine rich repeat containing 8 VRAC subunit B)
- APH1A (aph-1A gamma-secretase subunit)
- JRKL (JRK like)
- MIER2 (MIER family member 2)
- C1GALT1C1 (C1GALT1 specific chaperone 1)
